Organism: Homo sapiens
Source: CM4AI KOLF21J CRISPRi Gene Perturbation Atlas, Harmonizome

Up-regulated genes (252):
SLC5A1, MEIOSIN, CYP2C19, MYSM1, CFAP97D2, GPRC5A, GGPS1, ZMYND12, ROBO2, SERPINB10, NR1I3, TRPV5, CISH, FAM181B, UACA, SLC34A3, ABAT, C3orf18, ZNF492, COQ3, GPR4, CX3CR1, SFTPB, HECW2, SMIM10L2A,
IDI2, RHOV, PLCD4, PRR18, EPHX4, RPL9, DRC1, TCHH, GNPDA2, HES3, MB, TBX15, RASL11A, BAAT, RAMACL, GPR62, IL40, CSDC2, FAM167A, KLF10, VMO1, ABCC3, CATIP, ADAMTSL5, RAB6B,
SERPINA10, FRMPD1, EPHA10, RIMBP2, FAM237A, BTNL8, CHRNA10, CLDN34, RPLP0, DNAAF6, PSEN2, HCRT, SLC38A8, TEX101, CBLL1, OSTN, CYP4A11, THRSP, ITPRID1, SERPINB3, OR13G1, MPIG6B, BTC, PDAP1, PCDHGA3,
RPP30, ERICH2, RNASE11, COPB1, SH3TC2, ABCA4, DAW1, CYP46A1, SPTY2D1, IFIH1, IDO2, TBC1D8, ALOX15, CA7, AIFM3, H2BC12, CLCNKB, CD48, STMND1, HCST, MFSD6L, LY6G6D, DNAJC16, ACP7, PACS2,
GOLGA6L6, OR9A4, CCDC38, FABP12, ZNF688, C1QTNF8, DHCR7, ROPN1B, WDR91, FHL2, ATP4B, GRSF1, DMBX1, GMFG, ARMCX5-GPRASP2, LYNX1, FLI1, SLC6A19, MYO16, BTLA, SYCP2, ANGPTL3, RAB6A, ITK, USP36,
GADL1, UBXN10, HCRTR1, SFRP5, ZNF835, CXorf58, HINT3, ARHGEF38, OR9H1, KCNC2, MSMP, MED30, IFT27, FAM217A, CAPS, GJB3, SLC4A1, ODF2, CFAP53, AKT1, SLC44A4, CDKN2A, NLRP6, HSPA1L, FAM161B,
PPBP, NOS2, TEKT2, KLHL1, SERTM2, ZNF658, AWAT1, IL33, ASGR2, COX7B2, KCNA6, CNN1, PSD2, TUBAL3, S100G, SLC28A1, SAMD15, SPINK13, NACAD, TGM7, TSPAN32, VSTM2L, HPRT1, INSYN2B, TCIRG1,
RSPH1, DNASE1L2, SIRPB2, CDH12, INSRR, C11orf68, FAM13B, SNIP1, RGS11, ERMARD, CHKA, LOC124906010, ASIC4, RASGRP3, KLK4, EXOC1L, UTS2R, PAK5, SAG, NPC2, MYO1A, FAM240A, SPATA24, IRF5, STAB1,
TMEM132E, ZNF696, EZR, CASQ1, ENDOU, H4C15, TNR, CHI3L2, MORC1, IRX1, ASTL, NUDT17, PDYN, GBP3, SEC63, ZNF212, TMEM184B, ROBO4, TBX22, SMIM43, ARGFX, RUFY1, CAPN8, TXK, AVPR2,
DDX53, SVOP, IPPK, TRIM35, HUS1B, CCDC150, IFITM10, TMEM86A, ADAM7, STKLD1, FGF9, TEKT1, LTK, ATOH8, ANKRD63, PROCR, PPP1R14D, GZMM, PDPN, LOC124900192, GTF2IRD2, ALX1, TCF23, CHRNB3, MAP3K7,
TGS1, TSPAN19

Silenced gene: TIMM17A
